# CPC006 VCAP 24H-tpca-1-10.0

Organism: Homo sapiens
Source: Enrichr library LINCS L1000 Chem Pert
Set type: genes differentially expressed after treatment with a drug or compound
Resource: https://clue.io/

Up-regulated or higher (46):
CLEC2B, MSX1, NR4A3, CD8B, HLF, ITGB2, FUBP1, HAX1, TEAD3, DCAF10, SMYD3, WASHC3, RNF19A, PRR14, CLEC16A, NR0B2, ANK1, ULK2, FSTL3, GAPDH, AASS, ETHE1, APIP, ARHGEF3, QKI,
ACTL8, HIC2, TCP11L1, MIR9-1HG, ITGB5, CRB1, DCAF11, EYA2, TAF1D, LHX1, AZU1, KIF18B, GRM4, CFH, FBXO9, ASCL1, EIF3M, EIF4B, NAV2, NPBWR2, CBLL1

Down-regulated or lower (33):
ADGRE3 ADRB2 ALOX12 ALOX12B AMD1 AMH APEH ARHGAP25 ATP6V1D ATXN2L CAPNS1 CAPRIN1 CDK2 CEP57 CHMP6 CIAO3 CPA2 CREB3L1 DNAJC9 DSG2 EED FOLH1 GABRG2 GFI1B GUCY1A2
H2AC6 LYRM1 NCK2 ST3GAL5 TLE1 TRAM2 TSPOAP1 XYLB
